CPC006 VCAP 6H-(s)-(-)-bay k 8644-10.0
Homo sapiens, Enrichr library LINCS L1000 Chem Pert

Set type: genes differentially expressed after treatment with a drug or compound
Resource: https://clue.io/

Up-regulated or higher (54):
- AAK1 (AP2 associated kinase 1)
- ABI2 (abl interactor 2)
- ACAP1 (ArfGAP with coiled-coil, ankyrin repeat and PH domains 1)
- ARPC2 (actin related protein 2/3 complex subunit 2)
- BMP3 (bone morphogenetic protein 3)
- CASP6 (caspase 6)
- CCDC144A (coiled-coil domain containing 144A)
- CD93 (CD93 molecule)
- CDO1 (cysteine dioxygenase type 1)
- CFAP68 (cilia and flagella associated protein 68)
- CLOCK (clock circadian regulator)
- CMPK1 (cytidine/uridine monophosphate kinase 1)
- CNOT7 (CCR4-NOT transcription complex subunit 7)
- CNPY3 (canopy FGF signaling regulator 3)
- CPNE3 (copine 3)
- CST8 (cystatin 8)
- CUL4B (cullin 4B)
- CYP39A1 (cytochrome P450 family 39 subfamily A member 1)
- DNTTIP2 (deoxynucleotidyltransferase terminal interacting protein 2)
- DOCK6 (dedicator of cytokinesis 6)
- DYNLT1 (dynein light chain Tctex-type 1)
- EIF4B (eukaryotic translation initiation factor 4B)
- ENTREP3 (endosomal transmembrane epsin interactor 3)
- ERC2 (ELKS/RAB6-interacting/CAST family member 2)
- ESR1 (estrogen receptor 1)
- FCER2 (Fc epsilon receptor II)
- GRIK1 (glutamate ionotropic receptor kainate type subunit 1)
- GRTP1 (growth hormone regulated TBC protein 1)
- IL21R (interleukin 21 receptor)
- INF2 (inverted formin 2)
- ING1 (inhibitor of growth family member 1)
- LETM1 (leucine zipper and EF-hand containing transmembrane protein 1)
- LRBA (LPS responsive beige-like anchor protein)
- NR0B2 (nuclear receptor subfamily 0 group B member 2)
- NRF1 (nuclear respiratory factor 1)
- NUP214 (nucleoporin 214)
- PKIG (cAMP-dependent protein kinase inhibitor gamma)
- PLS1 (plastin 1)
- PLSCR2 (phospholipid scramblase 2)
- PLVAP (plasmalemma vesicle associated protein)
- PLXNA1 (plexin A1)
- PLXNB1 (plexin B1)
- POP5 (POP5 ribonuclease P/MRP subunit)
- PWP1 (PWP1 homolog, endonuclein)
- SEC61A2 (SEC61 translocon subunit alpha 2)
- SLC22A1 (solute carrier family 22 member 1)
- SLC29A1 (solute carrier family 29 member 1 (Augustine blood group))
- SLC30A10 (solute carrier family 30 member 10)
- SLC38A6 (solute carrier family 38 member 6)
- SLC3A2 (solute carrier family 3 member 2)
- SNTB2 (syntrophin beta 2)
- SRPK3 (SRSF protein kinase 3)
- STX16 (syntaxin 16)
- ZNF451 (zinc finger protein 451)

Down-regulated or lower (30):
- BAG3 (BAG cochaperone 3)
- BATF (basic leucine zipper ATF-like transcription factor)
- BCKDHB (branched chain keto acid dehydrogenase E1 subunit beta)
- CA12 (carbonic anhydrase 12)
- CBFA2T2 (CBFA2/RUNX1 partner transcriptional co-repressor 2)
- CBR3 (carbonyl reductase 3)
- CCP110 (centriolar coiled-coil protein 110)
- CDK10 (cyclin dependent kinase 10)
- CORO1A (coronin 1A)
- CYP51A1 (cytochrome P450 family 51 subfamily A member 1)
- DSG2 (desmoglein 2)
- EPOR (erythropoietin receptor)
- GNAT1 (G protein subunit alpha transducin 1)
- GNG5 (G protein subunit gamma 5)
- GPD2 (glycerol-3-phosphate dehydrogenase 2)
- HLA-DRA (major histocompatibility complex, class II, DR alpha)
- HUS1 (HUS1 checkpoint clamp component)
- IDH2 (isocitrate dehydrogenase (NADP(+)) 2)
- IL22RA1 (interleukin 22 receptor subunit alpha 1)
- KCNQ2 (potassium voltage-gated channel subfamily Q member 2)
- KIAA0509
- MVB12B (multivesicular body subunit 12B)
- NAXD (NAD(P)HX dehydratase)
- NOTCH1 (notch receptor 1)
- NTRK2 (neurotrophic receptor tyrosine kinase 2)
- OGFRL1 (opioid growth factor receptor like 1)
- PIGF (phosphatidylinositol glycan anchor biosynthesis class F)
- PRAMEF11 (PRAME family member 11)
- PRDM16 (PR/SET domain 16)
- RADX (RPA1 related single stranded DNA binding protein, X-linked)
